Gene set: Raltitrexed_HS-578T
Species: Homo sapiens
Database: Harmonizome dataset Tahoe Therapeutics Tahoe 100M Perturbation Atlas
Description: Raltitrexed perturbation in HS-578T cell line (Tahoe Therapeutics)
Set type: drug perturbation
Association: gene-drug perturbation associations by differential expression of gene following drug perturbation
Measurement: gene expression by RNA-seq

Increased expression (100):
SERPINE1, COL6A3, ITGA5, VEGFA, MYH9, PLEC, P4HB, HLA-B, ACTG1, HSPA8, HIVEP2, SHB, SRRM2, ST3GAL1, ITGA2, ADM, HLA-A, PPP1R15A, LOXL2, SPOCK1, COL7A1, EIF1, SEC61A1, SMAD3, MSN,
TMED9, PTK2, ZBTB38, SIPA1L3, ANKRD11, TM4SF1, PRRC2C, DOCK5, HNRNPA1, NFE2L1, TNS1, SPARC, EGR1, MPRIP, EEF1A1, B2M, EEF2, HSP90AA1, COPA, FLNB, HSPA9, HSPA1A, CALU, MAP1B, AXL,
UACA, FAM107B, FAM219A, BACE2, NAV2, C6orf62, RND3, MAP4K4, STC1, NAV1, TPM3, RPN1, FMNL2, ZMIZ1, MYO9B, SLC4A7, PMM2, CABIN1, EDIL3, HIPK2, BNIP3, AKAP12, KDM6B, SF3A1, TNFAIP8,
AGO2, BRD2, APLP2, NOTCH2, PPP1R18, HSP90AB1, GANAB, CNOT12, TMF1, NR3C1, DPYSL2, VMP1, TNFRSF10B, PDIA3, NUMA1, ENO2, MRTFA, ARHGDIA, TPM4, RABGEF1, BRD4, HLA-C, SUPT5H, SPSB1, CCNY

Decreased expression (100):
- HSPA5 (heat shock protein family A (Hsp70) member 5)
- VIM (vimentin)
- IGFBP3 (insulin like growth factor binding protein 3)
- GAPDH (glyceraldehyde-3-phosphate dehydrogenase)
- TIMP3 (TIMP metallopeptidase inhibitor 3)
- CADM1 (cell adhesion molecule 1)
- LOX (lysyl oxidase)
- IER3 (immediate early response 3)
- PSD3 (pleckstrin and Sec7 domain containing 3)
- NDRG1 (N-myc downstream regulated 1)
- FN1 (fibronectin 1)
- ZBTB20 (zinc finger and BTB domain containing 20)
- CALD1 (caldesmon 1)
- F3 (coagulation factor III, tissue factor)
- COL5A1 (collagen type V alpha 1 chain)
- TFPI (tissue factor pathway inhibitor)
- MARCKS (myristoylated alanine rich protein kinase C substrate)
- RBMS3 (RNA binding motif single stranded interacting protein 3)
- EXT1 (exostosin glycosyltransferase 1)
- DPYD (dihydropyrimidine dehydrogenase)
- COL1A2 (collagen type I alpha 2 chain)
- PRELID2 (PRELI domain containing 2)
- SEMA5A (semaphorin 5A)
- TRIO (trio Rho guanine nucleotide exchange factor)
- ITPR2 (inositol 1,4,5-trisphosphate receptor type 2)
- MAGI2 (membrane associated guanylate kinase, WW and PDZ domain containing 2)
- HSP90B1 (heat shock protein 90 beta family member 1)
- GBE1 (1,4-alpha-glucan branching enzyme 1)
- ANXA2 (annexin A2)
- ADAMTS6 (ADAM metallopeptidase with thrombospondin type 1 motif 6)
- FRMD4A (FERM domain containing 4A)
- GLIS3 (GLIS family zinc finger 3)
- ENO1 (enolase 1)
- SUPT3H (SPT3 homolog, SAGA and STAGA complex component)
- CXCL8 (C-X-C motif chemokine ligand 8)
- ROBO1 (roundabout guidance receptor 1)
- CNTN5 (contactin 5)
- FTH1 (ferritin heavy chain 1)
- DST (dystonin)
- PDE4D (phosphodiesterase 4D)
- PDE10A (phosphodiesterase 10A)
- LMAN1 (lectin, mannose binding 1)
- ALCAM (activated leukocyte cell adhesion molecule)
- TARS1 (threonyl-tRNA synthetase 1)
- FTL (ferritin light chain)
- TMSB10 (thymosin beta 10)
- UBE2E2 (ubiquitin conjugating enzyme E2 E2)
- RAD21 (RAD21 cohesin complex component)
- AHNAK (AHNAK nucleoprotein)
- POSTN (periostin)
- MAML2 (mastermind like transcriptional coactivator 2)
- ITPR1 (inositol 1,4,5-trisphosphate receptor type 1)
- CANX (calnexin)
- PNRC1 (proline rich nuclear receptor coactivator 1)
- ABI3BP (ABI family member 3 binding protein)
- FBN1 (fibrillin 1)
- TRPS1 (transcriptional repressor GATA binding 1)
- PTMA (prothymosin alpha)
- HDAC9 (histone deacetylase 9)
- RAB2A (RAB2A, member RAS oncogene family)
- PDE3A (phosphodiesterase 3A)
- MBNL1 (muscleblind like splicing regulator 1)
- MORF4L2 (mortality factor 4 like 2)
- COL8A1 (collagen type VIII alpha 1 chain)
- CAVIN1 (caveolae associated protein 1)
- TMEM263 (transmembrane protein 263)
- NREP (neuronal regeneration related protein)
- VCL (vinculin)
- SCD (stearoyl-CoA desaturase)
- P4HA2 (prolyl 4-hydroxylase subunit alpha 2)
- DGKI (diacylglycerol kinase iota)
- GNAS (GNAS complex locus)
- LDHA (lactate dehydrogenase A)
- COL6A1 (collagen type VI alpha 1 chain)
- RPLP1 (ribosomal protein lateral stalk subunit P1)
- IL6ST (interleukin 6 cytokine family signal transducer)
- BNC2 (basonuclin zinc finger protein 2)
- QKI (QKI, KH domain containing RNA binding)
- BRAF (B-Raf proto-oncogene, serine/threonine kinase)
- CD44 (CD44 molecule (IN blood group))
- IARS1 (isoleucyl-tRNA synthetase 1)
- SEPTIN7 (septin 7)
- SMYD3 (SET and MYND domain containing 3)
- ZMAT4 (zinc finger matrin-type 4)
- PPP3CC (protein phosphatase 3 catalytic subunit gamma)
- ZEB2 (zinc finger E-box binding homeobox 2)
- ARL6IP1 (ARL6 interacting reticulophagy regulator 1)
- NKAIN3 (sodium/potassium transporting ATPase interacting 3)
- ZNF207 (zinc finger protein 207)
- PARP14 (poly(ADP-ribose) polymerase family member 14)
- CDH13 (cadherin 13)
- COPB2 (coat protein complex I subunit beta 2)
- RPS8 (ribosomal protein S8)
- TENM1 (teneurin transmembrane protein 1)
- SLC38A1 (solute carrier family 38 member 1)
- ARHGAP35 (Rho GTPase activating protein 35)
- LAMC1 (laminin subunit gamma 1)
- RRBP1 (ribosome binding protein 1)
- RPL35A (ribosomal protein L35a)
- RICTOR (RPTOR independent companion of MTOR complex 2)
